Gene set: CPC005 PC3 24H-indirubin-3-oxime-10.0
Species: Homo sapiens
Database: Enrichr library LINCS L1000 Chem Pert
Set type: genes differentially expressed after treatment with a drug or compound
Resource: https://clue.io/

Up-regulated or higher (21):
CDH3, EMC7, HNRNPH3, SGF29, DAP, PHKB, GRID2, AMACR, AAK1, CDHR1, ADH5, DYNC2LI1, ASRGL1, CEP76, C6orf62, CPA4, EHD1, SNCA, ERLIN1, COL8A2, ITGAE

Down-regulated or lower (15):
- ACAA2 (acetyl-CoA acyltransferase 2)
- ADAP1 (ArfGAP with dual PH domains 1)
- COPZ1 (coat protein complex I subunit zeta 1)
- DSN1 (DSN1 component of MIS12 kinetochore complex)
- DTNA (dystrobrevin alpha)
- HAVCR1 (hepatitis A virus cellular receptor 1)
- KIFBP (kinesin family binding protein)
- NPEPL1 (aminopeptidase like 1)
- NRXN2 (neurexin 2)
- PPP1CA (protein phosphatase 1 catalytic subunit alpha)
- REEP4 (receptor accessory protein 4)
- RPA1 (replication protein A1)
- RREB1 (ras responsive element binding protein 1)
- STMN1 (stathmin 1)
- TCF20 (transcription factor 20)
